Organism: Homo sapiens
Source: Enrichr library LINCS L1000 Chem Pert Consensus Sigs
Set type: genes differentially expressed after treatment with a drug or compound
Resource: https://maayanlab.cloud/sigcom-lincs/#/Download

Up-regulated or higher (245):
ABCG2 ABHD6 ACKR3 ACOT7 ACOX2 ADCY7 ADO AGT AHCY AK4 AKR1B10 AKR7A2 AKR7A3 ALB ALDH5A1 ALDOA ALG8 ANAPC1 AP1M2 AP1S1 AP2B1 APEH ARL4C ATP5F1D ATRAID
BEX1 BHLHE40 BHLHE41 BOP1 C1QBP CA2 CAD CALD1 CASP10 CASP8 CCDC6 CCL2 CCL20 CCNB1IP1 CCND1 CCNG1 CD1D CD52 CD93 CDC42 CDC42SE1 CDKN1A CERS6 CFB CIAPIN1
CKB CLDN7 CLNS1A COASY COG7 CPE CPVL CSNK2B CSTB CTTN CXCL1 CXCL14 CXCL3 CXCL8 CYB561 CYCS DACH1 DDX21 DHCR24 DKK2 DNAAF5 DNAJC6 EGR2 EIF4G1 ENO2
ENOPH1 ERAP2 EREG ESR1 ESRP1 EXOC5 EXOSC4 F12 F2RL1 FABP1 FAH FAM162A FASTKD1 FGFR3 FJX1 FKBP10 FLNA FLNB FOSL1 GALNT12 GASK1B GNA13 GNPDA1 GPI GPM6A
GPM6B GSTT1 GUK1 HACD1 HDAC9 HIPK3 HIRA HMGCS2 HMOX1 HOMER1 HSPA6 ICAM3 IFITM1 IFRD2 IGFBP2 IL1A IL32 IMPDH2 ITGA4 ITPR1 JAM2 KIF5C KLF4 KRT19 KRT8
LAGE3 LAPTM4B LCP1 LGALS3BP LRRFIP1 MBP MCCC2 MCTP1 MDH2 MEF2C METTL8 MICAL2 MICB MIPEP MMP3 MRPS30 MRS2 MRTO4 MS4A12 MTPAP MUC16 MXRA5 MYO1B MYRF NDUFA10
NELL2 NHERF1 NOLC1 NOP16 NPM3 NUDT21 OLFM1 PAICS PAK1 PALLD PCSK6 PEA15 PEG3 PHACTR1 PHLDA1 PHLDA2 PI3 PKP2 PLA2G2A PLPBP PMAIP1 PNMA1 POLR2L PPIF PPRC1
PRKCB PRKCH PRMT1 PRR7 PSMB10 PSTPIP2 PUS1 PUS7 RBM47 RBP1 RGS10 RHOC RIOX2 RNASET2 RPIA RPN2 RPS5 RRS1 S100A10 S100A2 SAP18 SATB2 SCG2 SCG5 SCML1
SDF2L1 SELL SERPINB2 SFN SHMT2 SIRT3 SLC16A1 SLC25A15 SLC67A1 SLC7A6 SORD SPATS2L SPCS1 SPINK2 SPON1 SPP1 SPRR1B SRPX2 SRR SSR3 SST STEAP1 STK26 STMN2 STX3
TARBP1 TCF21 TIMM13 TMEM38B TNFAIP3 TNNT1 TPD52 TSPAN1 TSPAN4 TSPAN7 TTC19 TUBB2A TYRP1 UTP14A WDR3 WT1 ZMAT3 ZNF165 ZNF274 ZNF557

Down-regulated or lower (246):
ABCG1, ACSL1, ACTG2, ADGRE5, AK1, ALDH2, ALOX5, AMIGO2, AOPEP, APOBEC3B, APOD, AQP3, ARID4B, ARMCX1, ATG2A, ATP1B1, ATP2A3, ATP9A, AUTS2, AVPI1, BAZ2B, BCL7A, BICC1, BNIP3L, BRD8,
BTG1, C2CD5, C3AR1, C4BPA, CALCOCO1, CASD1, CBLB, CBX1, CCDC28A, CCNB2, CD55, CD9, CDC25B, CDK14, CDK19, CDS2, CEACAM5, CEACAM6, CENPU, CEP170, CHI3L1, CHIC2, CIT, COL5A2, COL9A3,
CP, CPM, CREBL2, CRISP3, CSF2RB, CSGALNACT1, CXCL12, CYP1B1, DAPK1, DEPP1, DEPTOR, DIXDC1, DLC1, DOCK9, DPYSL2, EAPP, EFEMP1, ELF5, ENTPD4, ERBB2, ERBB3, FABP6, FADS1, FAM13A, FBN2,
FGB, FGG, FOXO4, FURIN, FXYD2, FZD2, GABRP, GALC, GAS1, GATA2, GEM, GLRX, GNE, GRK5, HBP1, HECA, HMGB1, HMGB3, HMGN3, HOXB2, HOXB7, HOXC10, HOXC6, HPGD, ID2,
IFIT1, IFT81, IGF1R, IGFBP4, IGFBP5, IL1R1, INHBB, INTS3, IRF2, IRF9, IRS2, JCHAIN, KCNN4, KDELR3, KIF20A, KLHDC2, KRT15, KRT7, LAMA4, LGR4, LHFPL2, LIMCH1, LIMS1, LPAR1, LPL,
LRRC1, LTBP1, LTF, LUM, LXN, MAGED1, MED13, MEIS2, MET, MGLL, MGP, MMUT, MTUS1, MX1, MYLK, MYO1E, NARF, NAV2, NCOA2, NNMT, NPTX2, NR3C1, NTS, NUSAP1, OAS1,
PAPSS2, PBXIP1, PCLAF, PCNA, PDCD4, PDGFRA, PDLIM4, PHF3, PHIP, PIP, PLCB4, PLXND1, PNISR, PNRC1, POSTN, POU2AF1, PPP2R3C, PRG2, PRODH, PROM1, PTPN13, RAB9A, RAPGEF2, RASA1, RBPMS,
REXO2, RFTN1, RGS13, RGS2, RIN2, RNF13, ROCK1, RYR1, S100P, SAP30, SASH1, SC5D, SCGB1D2, SCPEP1, SECISBP2L, SFRP1, SGK1, SH3BGRL, SIX2, SLC12A2, SLC24A3, SLC31A2, SLC38A2, SLTM, SMC4,
SOD3, SOX10, SPIB, SRP54, ST6GAL1, STIMATE, STMN1, SYNE2, SYNM, TACC2, TBC1D8, TBL1X, TCF12, TCF4, TCF7L1, TCIM, TCN1, TFPI, TGFBI, TGM2, TLE4, TLE5, TMEM50A, TMSB15A, TMT1A,
TMX4, TNC, TNFRSF11B, TNFSF10, TNS3, TOP2A, TPM2, TRIM29, TRIOBP, TTK, TUBA1A, UCP2, ULK1, USP3, VOPP1, WDTC1, YPEL5, ZBTB16, ZEB1, ZFAND6, ZNF638

Set: Alsterpaullone
